Organism: Homo sapiens
Source: Enrichr library LINCS L1000 Chem Pert
Set type: genes differentially expressed after treatment with a drug or compound
Resource: https://clue.io/

Up-regulated or higher (92):
- ACADL (acyl-CoA dehydrogenase long chain)
- ACRV1 (acrosomal vesicle protein 1)
- ADH5 (alcohol dehydrogenase 5 (class III), chi polypeptide)
- AKR1C3 (aldo-keto reductase family 1 member C3)
- ALAS1 (5'-aminolevulinate synthase 1)
- ALDH18A1 (aldehyde dehydrogenase 18 family member A1)
- ANKRA2 (ankyrin repeat family A member 2)
- APIP (APAF1 interacting protein)
- APMAP (adipocyte plasma membrane associated protein)
- APOC4 (apolipoprotein C4)
- APOE (apolipoprotein E)
- ARF3 (ARF GTPase 3)
- ARHGAP28 (Rho GTPase activating protein 28)
- ARHGAP35 (Rho GTPase activating protein 35)
- ARL4C (ARF like GTPase 4C)
- ASGR2 (asialoglycoprotein receptor 2)
- ATP6V0A2 (ATPase H+ transporting V0 subunit a2)
- ATP6V0E1 (ATPase H+ transporting V0 subunit e1)
- AURKA (aurora kinase A)
- BAX (BCL2 associated X, apoptosis regulator)
- BEST2 (bestrophin 2)
- BICC1 (BicC family RNA binding protein 1)
- C10orf95 (chromosome 10 open reading frame 95)
- C11orf71 (chromosome 11 open reading frame 71)
- C1QA (complement C1q A chain)
- C1QB (complement C1q B chain)
- C9orf40 (chromosome 9 open reading frame 40)
- CA12 (carbonic anhydrase 12)
- CCDC144A (coiled-coil domain containing 144A)
- CCDC59 (coiled-coil domain containing 59)
- CCL18 (C-C motif chemokine ligand 18)
- CCNA1 (cyclin A1)
- CCR9 (C-C motif chemokine receptor 9)
- CD163 (CD163 molecule)
- CDC14B (cell division cycle 14B)
- CDKN1C (cyclin dependent kinase inhibitor 1C)
- CELSR3 (cadherin EGF LAG seven-pass G-type receptor 3)
- CENPC (centromere protein C)
- CHMP6 (charged multivesicular body protein 6)
- CIB2 (calcium and integrin binding family member 2)
- COL11A2 (collagen type XI alpha 2 chain)
- COPZ2 (coat protein complex I subunit zeta 2)
- CREM (cAMP responsive element modulator)
- CTNNA1 (catenin alpha 1)
- DDX52 (DExD-box helicase 52)
- DHRS12 (dehydrogenase/reductase 12)
- DICER1 (dicer 1, ribonuclease III)
- DMTN (dematin actin binding protein)
- DNAH6 (dynein axonemal heavy chain 6)
- DNAJC22 (DnaJ heat shock protein family (Hsp40) member C22)
- DNASE1L3 (deoxyribonuclease 1L3)
- DOCK2 (dedicator of cytokinesis 2)
- DUSP1 (dual specificity phosphatase 1)
- EIF2D (eukaryotic translation initiation factor 2D)
- EML3 (EMAP like 3)
- ENPP1 (ectonucleotide pyrophosphatase/phosphodiesterase 1)
- EPS8L1 (EPS8 signaling adaptor L1)
- GADD45A (growth arrest and DNA damage inducible alpha)
- GHR (growth hormone receptor)
- GLP2R (glucagon like peptide 2 receptor)
- GNAI3 (G protein subunit alpha i3)
- GNAQ (G protein subunit alpha q)
- GOLGA1 (golgin A1)
- GTSE1 (G2 and S-phase expressed 1)
- H2AX (H2A.X variant histone)
- HLA-DRA (major histocompatibility complex, class II, DR alpha)
- HSPH1 (heat shock protein family H (Hsp110) member 1)
- IGFBP2 (insulin like growth factor binding protein 2)
- IGHM (immunoglobulin heavy constant mu)
- IKBKB (inhibitor of nuclear factor kappa B kinase subunit beta)
- IKBKE (inhibitor of nuclear factor kappa B kinase subunit epsilon)
- KCNK1 (potassium two pore domain channel subfamily K member 1)
- LAMA3 (laminin subunit alpha 3)
- MAGEB2 (MAGE family member B2)
- MLLT11 (MLLT11 transcription factor 7 cofactor)
- MYNN (myoneurin)
- NAXD (NAD(P)HX dehydratase)
- NOTCH1 (notch receptor 1)
- P4HTM (prolyl 4-hydroxylase, transmembrane)
- PLS1 (plastin 1)
- PRCP (prolylcarboxypeptidase)
- PRKCQ (protein kinase C theta)
- RAB3GAP2 (RAB3 GTPase activating non-catalytic protein subunit 2)
- RPS6KA1 (ribosomal protein S6 kinase A1)
- SLC35F6 (solute carrier family 35 member F6)
- SPAG7 (sperm associated antigen 7)
- STK10 (serine/threonine kinase 10)
- TMEM230 (transmembrane protein 230)
- TMEM259 (transmembrane protein 259)
- ZNF586 (zinc finger protein 586)
- ZNF862 (zinc finger protein 862)
- ZNF91 (zinc finger protein 91)

Down-regulated or lower (89):
ZNF84, DFFA, ZYX, ZNHIT1, ASGR1, CLCNKB, EYA2, RFX5, TMPRSS3, SMNDC1, MFNG, CD24, PMS2P5, ASAP2, JPT2, ANK2, ATP2A3, FTSJ1, ZPBP, ZSCAN12, KLF9, TRAPPC6A, ARHGAP25, AURKA, VPS72,
ZSCAN16, CCDC15, DTNA, PTGES, TG, MTCL1, UBE3C, ING1, ZNF148, CLOCK, CROCC, KRT19P2, HAVCR1, CASP3, GPR161, NUP214, IL21R, ARID4B, ACTR2, ZNRF4, OAZ2, ADSL, CCDC81, MVB12B, LINC01565,
IGFALS, LILRB3, HUS1, CHD3, KNG1, CDKN1C, ACSL5, DAXX, ARHGAP28, IFT81, ZRSR2, AKAP13, HILPDA, L1CAM, FER, EIF3M, DDX31, ZP2, DSP, DMAC2L, ZNF839, KDELR2, PHC1, ZNF93, ELK4,
ZZEF1, POLR1HASP, CDH6, CYP2A7P1, KBTBD2, C2CD2, BBIP1, LAMB4, METRN, PDE4DIP, CCNH, ADD3, ZNHIT6, TUBB6

Gene list: CPC012 VCAP 6H-trichostatin a-10.0
